SOCS3_DELETION_GDS1254_80_mouse_ES (embryonic stems cells)
Mus musculus (genes given as human orthologs), Harmonizome dataset GEO Signatures of Differentially Expressed Genes for Gene Perturbations

Study: GDS1254
Link: http://www.ncbi.nlm.nih.gov/geo/query/acc.cgi?acc=GDS1254
Set type: gene perturbation
Association: gene-gene associations by differential expression of gene A following perturbation of gene B
Measurement: gene expression by microarray

Increased expression (279):
ID1, CKS1B, VAMP8, CHRNG, CRP, FLRT3, TLX2, CCN1, PSMD13, CDK16, TINAGL1, ABCC6, SNCB, F7, ADGRA2, KRT8, PLA2G12B, ZFTRAF1, DKK1, LOC101928761, TMEM151B, MYO16, NDUFB4, NPL, PTH1R,
WIPF2, EEIG1, LCP1, COL4A1, SPMAP2L, PYY, GPAT3, HNF1B, APOM, ENTPD5, GASK1B, NANOS1, BPIFB3, RNF17, TSHZ2, EVA1A, WNT4, PLOD2, SERPING1, TAX1BP3, ADAMTS7, SERPINH1, TMED1, LHFPL2, ESAM,
ME1, EMP2, CMTM3, ZMAT3, CTSH, PLSCR1, PRXL2A, KATNIP, FRMPD2, EPS8L2, SLC12A1, GRIN2B, MME, CENATAC, DKKL1, TMEM150A, AMOTL2, RHOU, PDGFRA, CA4, RMDN2, MEIS2, GPX2, CHST15, BMPER,
CCDC85B, PROS1, F3, KCNK7, FAM167B, RAB20, KCNMB2, FMO1, ENTPD3, P4HA2, HOXB3, PLBD1, BMP6, RAMP2, STARD8, ANKRD33B, GATA4, SUSD2, PROCR, CKAP4, HTRA1, NDUFC1, FGF3, SOX7, LOXL4,
COL4A2, KDELR3, TFEC, KLB, SLC7A4, SFT2D2, CLDND2, PRSS35, LRPAP1, ARHGAP10, CLEC4A, ALPG, FURIN, FOXA2, DRAM1, TUFT1, CAMK4, YTHDF1, PPP1R14D, IRF2, TMEFF1, ALDH1A1, RIN3, RAB11FIP5, KCNK6,
SAPCD1, HS3ST1, CDC42EP1, CLIC3, ALKBH3, PPP1R3A, BMP2, KRT19, GLIPR1, ZFPM1, CYP26A1, TMEM106A, DAB2, TMPRSS6, TRPV4, IHH, DSCAML1, SPZ1, ENPEP, PCBD1, FXYD3, PTGES, RETREG1, TGM2, L3MBTL2,
FZD1, HHIPL1, TAB1, CAP1, CREB3L2, RHPN1, SLC13A5, MST1, PSME3, SDC4, CACNG2, SNAI1, FAM163A, RARRES2, AZGP1, GLIPR2, CYP4F12, HDC, PARVA, SOX17, ZMAT1, GRINA, KDM4D, GPX3, GDPD5,
NUAK1, MYD88, PWWP2A, ZSCAN2, NPNT, VNN1, PLAC1, PLEK, LGALS2, DUSP4, HESX1, NHERF4, NMBR, AMN, CUBN, MPZL2, FBP2, PLAUR, COMMD3-BMI1, NT5C1B, RASD1, BEND5, CUL2, LCT, ISLR2,
TSPYL2, CALR3, SEPTIN4, DMKN, YPEL2, XAF1, TC2N, TMEM144, SLC39A4, HKDC1, EEF1A1, SPINT1, OPLAH, CIMIP2A, DNM3, SLCO2A1, GATA6, GJB5, HMBOX1, PAPLN, SPARC, SHISAL2B, PPP1R3B, CYP1A2, SLC44A3,
HOPX, KCNJ13, ADAM8, BPIFB1, ARR3, NOSTRIN, SLC6A2, SH3TC2, CETN1, KIF2B, KRT18, SHF, ANKRD61, B3GNT3, CD200, CCNB3, ATG16L2, SHISA5, SCUBE2, ALAS2, SERTAD2, TTR, CLU, AQP8, SERP2,
LAMC1, RILP, TENT5A, F2R, LAMA1, FGB, EFHC2, ZNF436, LGMN, SMAD9, PHLDA1, KCNA3, SLC7A6, FOXQ1, PDLIM4, TATDN3, LAMB1, CCR6, LRRC8C, USP18, BEAN1, FYTTD1, COLGALT1, OGFOD3, UBE2QL1,
IP6K1, TFPI, PRPF6, UBASH3B

Decreased expression (188):
POLR2J, IKBKG, CYP4F8, PELI1, KCNC1, EMILIN3, LEF1, RALA, FGF17, BIVM, FHOD3, RECQL5, IGFBP2, PNMA2, LMTK3, BAIAP3, TMEM40, IL10RA, CCDC40, DHRS7C, PCDHB6, HAO1, HTR3A, RAB25, LRRIQ4,
SMARCD2, HDAC3, UMODL1, ELOVL3, FAM124B, INA, IQCF1, KDR, TMEM87A, MKI67, POU3F3, TTPA, LPO, TKT, ADPRHL1, PICALM, LDHB, RPLP0, GLYR1, RIPOR3, UPB1, SLC7A3, VWF, SFTPD, SLC13A2,
PROM1, FAM170A, RBM45, CLPX, SCEL, KIAA0040, RNASET2, LEFTY1, STAT4, HSD17B14, ASB5, CAPN7, PRDM1, GNG13, LOC101929327, ENPP3, PQBP1, CRYBB1, PTH, SCRT2, AURKC, PHF24, RBFOX1, ITGBL1, ZNF519,
POU2AF1, GAST, NOTUM, NPHS1, G2E3, MPP7, SORCS1, ZBTB8A, AFTPH, MRPL34, PLA2G1B, PTOV1, MEI4, SLC40A1, WDR38, GNG3, NEU2, EPGN, CHRNA2, PDGFC, EGLN3, GRM5, LYG1, NAE1, ADM2,
UGT2A3, STRA8, KRTAP26-1, FBXL21P, ZIC5, PRMT8, IRAG1, DDX56, SLC27A2, PIM2, PHC1, NEIL3, RGN, SLC17A3, METTL21A, CXCR2, MSC, KLK8, PILRB, KRT78, CRMP1, GPR75, FHL3, ACSBG1, MUSTN1,
SOCS3, MCF2, SMPD3, NOD1, BTNL9, EEF1B2, NEUROD1, TRH, RASGRP2, SEMA3E, VSTM2A, TCFL5, WNK2, FOXB1, ZFR, MYB, AMBP, AFDN, TMEM123, RNF114, EIF6, CA10, GLI1, MYO1F, RASGEF1C,
PDZD4, LOC102723899, PIR, FAR2, GPRC6A, KRT15, RIMKLB, INPP1, SPTA1, APOA2, SELENOP, RDH12, ENOX1, FMO3, EVC2, ATP6V1F, HOXB2, ARMCX2, TMEM61, CCDC13, STK26, TTL, TRIM10, NUDT21, UCHL1,
P2RX2, ASB16, NPR1, FAM20A, MRAP2, SLC38A1, SFRP2, ACBD5, CSF2RB, NSMCE3, OTX2, EMB, CNPY1
